Organism: Homo sapiens
Source: Harmonizome dataset Carcinogenome Chemical Perturbation Carcinogenicity Signatures
Set type: small molecule perturbation
Association: gene-small molecule perturbation associations by differential expression of gene following small molecule perturbation
Measurement: gene expression by L1000 assay

Increased expression (27):
- P4HTM (prolyl 4-hydroxylase, transmembrane)
- MLLT11 (MLLT11 transcription factor 7 cofactor)
- RPP38 (ribonuclease P/MRP subunit p38)
- SATB1 (SATB homeobox 1)
- MAP7 (microtubule associated protein 7)
- NUDT9 (nudix hydrolase 9)
- CASP10 (caspase 10)
- CYCS (cytochrome c, somatic)
- CHN1 (chimerin 1)
- SQOR (sulfide quinone oxidoreductase)
- LCN2 (lipocalin 2)
- MSRA (methionine sulfoxide reductase A)
- CHMP6 (charged multivesicular body protein 6)
- CEBPZ (CCAAT enhancer binding protein zeta)
- ABCC5 (ATP binding cassette subfamily C member 5)
- DDX42 (DEAD-box helicase 42)
- UBQLN2 (ubiquilin 2)
- MYLK (myosin light chain kinase)
- NPDC1 (neural proliferation, differentiation and control 1)
- RRS1 (regulator of ribosome synthesis 1)
- INPP4B (inositol polyphosphate-4-phosphatase type II B)
- PCMT1 (protein-L-isoaspartate (D-aspartate) O-methyltransferase)
- SFTPB (surfactant protein B)
- CCNF (cyclin F)
- GPER1 (G protein-coupled estrogen receptor 1)
- CLDN16 (claudin 16)
- IKZF1 (IKAROS family zinc finger 1)

Decreased expression (21):
- CDC20 (cell division cycle 20)
- CNDP2 (carnosine dipeptidase 2)
- PCNA (proliferating cell nuclear antigen)
- LDHD (lactate dehydrogenase D)
- IARS2 (isoleucyl-tRNA synthetase 2, mitochondrial)
- POLR2I (RNA polymerase II subunit I)
- RNF167 (ring finger protein 167)
- SLC7A5 (solute carrier family 7 member 5)
- HYOU1 (hypoxia up-regulated 1)
- DNM1L (dynamin 1L)
- RPIA (ribose 5-phosphate isomerase A)
- SIAH2 (siah E3 ubiquitin protein ligase 2)
- FABP5 (fatty acid binding protein 5)
- DDX3Y (DEAD-box helicase 3 Y-linked)
- ZNF586 (zinc finger protein 586)
- FASTKD5 (FASTK mitochondrial RNA regulator 5)
- LIN37 (lin-37 DREAM MuvB core complex component)
- RBBP7 (RB binding protein 7, chromatin remodeling factor)
- CCNB2 (cyclin B2)
- AHSP (alpha hemoglobin stabilizing protein)
- HERPUD1 (homocysteine inducible ER protein with ubiquitin like domain 1)

Gene set: CRCGN014_HEPG2_24H:I16
n-(9h-fluoren-2-yl)-2,2,2-trifluoroacetamide 20.2 um perturbation at 24 h in HEPG2 (Carcinogenome)
